Organism: Homo sapiens
Source: CM4AI KOLF21J CRISPRi Gene Perturbation Atlas, Harmonizome

Up-regulated genes (279):
ABHD2, ABI3BP, ACSM1, ACSM3, ADAM32, ADAM7, ADAMTS5, ADGRE3, ADORA1, AGT, AGTR1, AHRR, AKAP9, AKNAD1, ALDH1A1, ALPK2, ANKIB1, ANKMY1, ANO9, APOA1, ARAF, ARHGAP15, ARHGEF38, ARL8B, ASB18,
BCDIN3D, BCL3, BEAN1, BTN1A1, C10orf67, C16orf78, C1orf116, C1QTNF1, C1QTNF4, C2CD4D, C2orf80, C2orf81, CC2D2B, CCDC177, CCDC194, CCDC27, CCDC60, CCDC68, CCSAP, CD101, CD226, CDC16, CDH9, CELA2A, CFAP126,
CFAP61, CILP2, CIMAP1D, CIMIP2B, CISD1, CLCNKB, CLDN15, CLDN4, CLIC2, CNDP1, CNTD1, COL19A1, COQ3, CRB1, CRYBA4, CSRP1, CYP4X1, DCDC1, DCST2, DEGS2, DGCR6, DNAAF8, DPEP3, DPP10, DPY30,
DXO, DYRK1B, EBF4, EFCAB10, EFEMP2, EIF2AK4, EIF2B4, EIF3E, EIF4A2, ELAPOR1, ELMOD1, ERH, EXOC5, F8, FAM156B, FANCC, FBP2, FBXO15, FDXACB1, FOXO4, FRYL, FTCD, FZD1, GADL1, GALNT14,
GAPDHS, GCKR, GET4, GFRA1, GFY, GH2, GJB3, GMPR, GORASP2, GPN3, GPR18, GPR34, GPR75, GPSM3, H2AZ1, HCK, HELZ2, HEYL, HLA-DRA, HMGN2, HPSE, HPX, IL17RB, IL3RA, ILDR1,
KAT6A, KCNE5, KCNIP2, KDM3B, KITLG, KL, KLF3, KYNU, L2HGDH, LAG3, LBP, LGI2, LIN7B, LMX1B, LONRF2, LRRC3, LRRN3, LRRTM1, LTBP4, LYVE1, MAPK8IP1, MCAM, METTL15, MS4A15, MSC,
MSS51, MUSTN1, MYCL, MYO1G, MYOCD, MYORG, NCAN, NDST2, NEFH, NPHS1, NPIPA8, NPIPA9, NPR1, NRBP2, NRIP3, NTM, OR2H2, OR3A2, OR9Q1, ORM2, OTX1, PABPC1L2B, PAIP1, PCDHA1, PCDHGA1,
PCDHGA7, PCDHGB6, PCGF1, PDE7B, PEMT, PHLDB2, PMEPA1, PMF1, PPARG, PPIAL4G, PRSS48, PRSS51, PSORS1C2, PSTK, PTPN22, PVALB, RAI1, RASGRP1, REX1BD, REXO5, RGN, RGP1, RHBDL1, RHOU, RIMBP2,
RPL38, RPS15A, RRP7A, S100A3, SAPCD1, SAPCD2, SARDH, SCARB2, SCART1, SCN9A, SCUBE1, SEC61B, SEMA4F, SH3RF2, SHISA7, SHROOM4, SIGIRR, SLC10A4, SLC22A1, SLC22A8, SLC25A48, SLC2A11, SLC31A2, SLC4A10, SLCO1B1,
SLIT3, SMIM18, SMIM24, SNAP91, SNRNP70, SOX11, SPACDR, SPDL1, SPDYA, SPDYE10, SPDYE9, SPECC1, SPINK2, SPNS2, SPRYD3, SPTBN4, SRSF4, STARD8, STBD1, SYDE1, SYNPO2L, TBC1D3I, TEX29, TINCR, TMA7,
TMEM145, TMEM176A, TMEM59L, TNN, TNNI1, TPH2, TRIM5, TRMT61A, TSGA10IP, TTLL10, TXK, TXN, UPK1B, UPK3B, VMAC, VWC2, VWCE, XG, ZCWPW2, ZNF184, ZNF207, ZNF214, ZNF233, ZNF25, ZNF319,
ZNF396, ZNF578, ZNF697, ZNF785

Silenced gene: SON
